Organism: Mus musculus
Source: Enrichr library HDSigDB Mouse 2021
Set type: gene signatures collected for Huntington's disease research
Resource: https://www.hdinhd.org/

Genes (113):
- Sox9 (SRY (sex determining region Y)-box 9)
- Gpx6 (glutathione peroxidase 6)
- Nwd2 (NACHT and WD repeat domain containing 2)
- Deptor (DEP domain containing MTOR-interacting protein)
- Tanc1 (tetratricopeptide repeat, ankyrin repeat and coiled-coil containing 1)
- Bdnf (brain derived neurotrophic factor)
- Syt10 (synaptotagmin X)
- Clec14a (C-type lectin domain family 14, member a)
- Sec14l3 (SEC14-like lipid binding 3)
- Rgs4 (regulator of G-protein signaling 4)
- B3galt2 (UDP-Gal:betaGlcNAc beta 1,3-galactosyltransferase, polypeptide 2)
- Upb1 (ureidopropionase, beta)
- Plekho2 (pleckstrin homology domain containing O2)
- Cnr1 (cannabinoid receptor 1)
- Pter (phosphotriesterase related)
- Pcp4 (Purkinje cell protein 4)
- Ryr1 (ryanodine receptor 1, skeletal muscle)
- Podxl (podocalyxin-like)
- Lrrtm1 (leucine rich repeat transmembrane neuronal 1)
- Cyp1b1 (cytochrome P450, family 1, subfamily b, polypeptide 1)
- Il2rg (interleukin 2 receptor, gamma chain)
- Cpne4 (copine IV)
- Necab1 (N-terminal EF-hand calcium binding protein 1)
- Srarp (steroid receptor associated and regulated protein)
- Mcub (mitochondrial calcium uniporter dominant negative beta subunit)
- Avp (arginine vasopressin)
- Hipk4 (homeodomain interacting protein kinase 4)
- Pdp1 (pyruvate dehydrogenase phosphatase catalytic subunit 1)
- Plekhg4 (pleckstrin homology and RhoGEF domain containing G4)
- Pglyrp1 (peptidoglycan recognition protein 1)
- Itga4 (integrin alpha 4)
- Trim59 (tripartite motif-containing 59)
- Fbln1 (fibulin 1)
- Jag1 (jagged 1)
- Adora2a (adenosine A2a receptor)
- Mid1 (midline 1)
- Ppp4r4 (protein phosphatase 4, regulatory subunit 4)
- C1ql3 (C1q-like 3)
- Dcn (decorin)
- Kdr (kinase insert domain protein receptor)
- Stc1 (stanniocalcin 1)
- Rtn4rl1 (reticulon 4 receptor-like 1)
- Atraid (all-trans retinoic acid induced differentiation factor)
- Grm1 (glutamate receptor, metabotropic 1)
- Nt5dc3 (5'-nucleotidase domain containing 3)
- Arpp19 (cAMP-regulated phosphoprotein 19)
- Zap70 (zeta-chain (TCR) associated protein kinase)
- Slc38a5 (solute carrier family 38, member 5)
- Penk (preproenkephalin)
- Ddit4l (DNA-damage-inducible transcript 4-like)
- Mgp (matrix Gla protein)
- Nr2f2 (nuclear receptor subfamily 2, group F, member 2)
- Abi3bp (ABI family member 3 binding protein)
- Itga5 (integrin alpha 5 (fibronectin receptor alpha))
- Vwf (Von Willebrand factor)
- Acvrl1 (activin A receptor, type II-like 1)
- Rab3c (RAB3C, member RAS oncogene family)
- Tafa2 (TAFA chemokine like family member 2)
- Slco2a1 (solute carrier organic anion transporter family, member 2a1)
- F13a1 (coagulation factor XIII, A1 subunit)
- Anxa2 (annexin A2)
- Tmprss6 (transmembrane serine protease 6)
- Rreb1 (ras responsive element binding protein 1)
- Nptxr (neuronal pentraxin receptor)
- Arpp21 (cyclic AMP-regulated phosphoprotein, 21)
- Myo5c (myosin VC)
- Tbc1d4 (TBC1 domain family, member 4)
- Fst (follistatin)
- Krt222 (keratin 222)
- Ier3 (immediate early response 3)
- Tek (TEK receptor tyrosine kinase)
- Lcat (lecithin cholesterol acyltransferase)
- Clec2f (C-type lectin domain family 2, member f)
- Tafa1 (TAFA chemokine like family member 1)
- Sertm1 (serine rich and transmembrane domain containing 1)
- Id4 (inhibitor of DNA binding 4)
- Phex (phosphate regulating endopeptidase homolog, X-linked)
- Hlf (HLF transcription factor, PAR bZIP family)
- Gask1b (golgi associated kinase 1B)
- Rasl11a (RAS-like, family 11, member A)
- Prox1 (prospero homeobox 1)
- Neto2 (neuropilin (NRP) and tolloid (TLL)-like 2)
- Cldn5 (claudin 5)
- Inhba (inhibin beta-A)
- Nrip3 (nuclear receptor interacting protein 3)
- Rnf182 (ring finger protein 182)
- Etnppl (ethanolamine phosphate phospholyase)
- Icam1 (intercellular adhesion molecule 1)
- Epyc (epiphycan)
- Lmo2 (LIM domain only 2)
- Camk1g (calcium/calmodulin-dependent protein kinase I gamma)
- Cxcl12 (C-X-C motif chemokine ligand 12)
- Amigo2 (adhesion molecule with Ig like domain 2)
- Prg4 (proteoglycan 4 (megakaryocyte stimulating factor, articular superficial zone protein))
- Tpm2 (tropomyosin 2, beta)
- Itih3 (inter-alpha trypsin inhibitor, heavy chain 3)
- Hrk (harakiri, BCL2 interacting protein (contains only BH3 domain))
- Dusp14 (dual specificity phosphatase 14)
- Ppm1e (protein phosphatase 1E (PP2C domain containing))
- Scn4b (sodium channel, type IV, beta)
- Fbln5 (fibulin 5)
- Perm1 (PPARGC1 and ESRR induced regulator, muscle 1)
- Vrk1 (vaccinia related kinase 1)
- Tagln (transgelin)
- Homer1 (homer scaffolding protein 1)
- Slc4a11 (solute carrier family 4, sodium bicarbonate transporter-like, member 11)
- Pdzd2 (PDZ domain containing 2)
- Ankrd35 (ankyrin repeat domain 35)
- Cacnb2 (calcium channel, voltage-dependent, beta 2 subunit)
- Clspn (claspin)
- Zbtb18 (zinc finger and BTB domain containing 18)
- Galnt17 (polypeptide N-acetylgalactosaminyltransferase 17)
- S100a10 (S100 calcium binding protein A10 (calpactin))

Set: Down-regulated Genes In Striatum Of HdhQ111 Mice GSE64478
Study: GSE64478
